Perturbed factor: YBX1 (DataSet_04_024)
Species: Homo sapiens
Database: KnockTF
Method: differential expression after knockdown or knockout of a transcription factor or cofactor; direction is not given

Most changed genes, in the source's order (500):
RNF112, IGF2, AHSG, AOX1, SH3D19, CYS1, PDE6B, PEG3, ITIH3, ALB, TAS2R60, CLDN4, APOC2, MYH7B, TIE1, AGT, GABBR2, ADCY2, TACC2, COLQ, PSD3, TNFRSF6B, PLS3, CYP2A7, TCF24,
ULK2, GFPT2, CACNA1D, GGN, ERMN, ANKRD44, GABRA2, MEGF11, RNF125, SCAMP5, GARIN5A, IRAG1, PROX1, TEKT3, FAM50B, EPS8L3, SPATA8, PLPP3, MAP2, KRT15, PIGY, SLC4A9, FMOD, PLEKHA6, SCUBE2,
SIRPB2, WDFY4, LRRN2, SASH3, NPR3, DAGLA, TKTL2, GPR4, ANKRD20A4P, GIMAP6, FOXD4, KLRK1, NINL, KIF26B, GEM, CD79A, MSC, CMTM7, CXCL1, TMIE, SLC4A3, HSD11B1, HHAT, CALCRL, GPR50,
TANC1, NR4A3, FNDC11, NDST4, MTTP, ADAMTS17, ACOXL, CAGE1, GLIS1, TRIM60, DPYD, ZFP28, DNM1P35, APOA2, CCR7, SLC9A9, LAMA2, HPCA, SKAP1, BST1, ZSWIM5, COL4A6, SLC16A3, TSSK6, OR10S1,
YBX1, RIMS4, SLC25A48, PKHD1L1, FBXO15, GLRA3, CRIP2, CFAP206, STC1, LOC100134368, SEC14L2, GHR, IFIT2, LY6G5C, PRODH2, ADRA2B, GZMM, GLB1L3, PRSS3, KLHL25, FXYD1, CDHR2, XAGE5, KLHDC8A, ASB16,
LCN12, CNGA1, PDE2A, SERINC4, GGT5, CREB3L3, TRPM3, RASAL1, PCDHB5, VASH2, OR6A2, ZNF98, GATM, PAEP, HNF4A, H3C6, CYP26A1, CELF6, TIAM1, DISC1, DNAI1, GNG4, CEACAM1, ESR1, TEF,
CNFN, TSPAN33, ADAMTS13, NID2, DBIL5P, SNORA22, PGLYRP4, CYTH4, MYBPHL, SPIB, LARGE1, CMTM2, PCDH12, TPRXL, ZNF425, FHL1, ARHGAP44, MAPK8IP2, LAMA3, SEMA3C, ADAMTS2, PDGFB, COBL, TAF1L, NCAN,
ADAM21, SYPL2, KLHL10, DNAAF8, ROBO1, LILRP2, SLC26A9, SLFN13, ASB15, LOC100129138, TMEM132B, CACNA1C, TRIM63, CELF4, MDGA1, FBXW10B, HPN, TMEM125, RAET1K, DOCK10, SYNPO, ZNF682, LINC03124, PAPPA2, SV2A,
COL24A1, P2RY4, CPA5, POPDC2, GRHL3, FPR3, BATF, PRDM1, KIF17, PEDS1-UBE2V1, DDX11L9, INPP1, ALCAM, COL7A1, ALG1L1P, CYTIP, ALPL, KLF8, SYCP3, PTPN14, F2RL2, ARL4C, PAX5, KRT25, PARP10,
ABCA6, FSTL5, BIK, CHRNB4, DUOX1, CMKLR1, C1orf53, SOD3, CABLES1, PKD1L2, FLJ44511, SRCIN1, APOLD1, CD93, HAVCR2, CLSTN2, GABRB1, FGG, GPR156, PABPN1L, C17orf107, IL17RE, SSH3, PDE5A, LTBP2,
NPC1L1, HCST, SLC4A5, LRRC24, CADPS2, MCF2, PARD6A, RRN3P2, RSPH4A, TPO, NR5A2, FAM194C, SLC67A1-AS, FCGBP, GPR179, IQCF3, LGR6, TRDN, HSD17B3, GNMT, TRPC2, ZNF793, AMH, TNFRSF11A, PCDHGA1,
CFP, TBC1D16, SGCE, PIERCE1, KLK7, SYTL5, ARMC3, CHAC1, MYLK, PTPRM, JOSD2, HLF, MAN1C1, MMP24, FLRT1, RNF144B, GATA6, NPHP1, LGSN, CHST7, CABP1, FBLN2, SYNPO2L, KIF5C, RSPH10B2,
LRRN3, ISX, GPC6, SCN5A, LTA, G0S2, SERPINE2, ISG20, TPD52, TRIM22, MORN3, RGMB, CALCA, SPATA31H1, TMPRSS5, LHX3, CCDC17, SYNE2, ZAP70, MYO5A, TSPOAP1, SEZ6L, LGALS13, KCNK15, TRPV5,
FBLIM1, RXFP1, UBL4B, WNK3, C2orf15, ALS2CL, REN, GAS2, LOC100379224, CDHR4, ZNF676, H2BC3, HLA-DMA, CT47A1, MOBP, FUT3, OR8G1, FPGT-TNNI3K, NKX3-2, INHA, NCR3, COL6A2, MYOM2, SUSD2, CLDN16,
AP1M2, GALNT13, XIRP2, F2RL1, TSPAN10, AHNAK2, DLGAP2, KDM4C, KCNMA1, MT1X, P2RY11, ANKRD20A3P, LGALS3, NHLH1, CEBPA, GCK, TOX2, GLDC, SCARNA2, TRPC3, TRIM73, B3GNT8, FAM138D, IGFL2, H3C12,
HOXA1, RASGRF2, PLA2G4A, OGFRL1, DNAJA4, C5orf47, H1-0, FER1L6, RDH5, TTC39A, PTPRN, TMEM86A, C2orf78, SAMD11, APOA1, KLRC4, RPLP0P2, MPIG6B, USP6, PIPOX, SATL1, ZDHHC11, TUBB1, PRR22, SH2D6,
KLHDC7B, MAPK10, BDH1, LOC401127, CLCN4, FER1L4, FZD3, CORIN, PLB1, SLC18A2, TSPAN9, XAF1, FSTL4, C5AR1, CYP11A1, TAC1, CUBN, VIPR1, FREY1, REEP1, SEPTIN3, B4GALT6, ADAM32, WFIKKN1, DRD4,
RIC3, TXNIP, PRSS2, GCKR, JAKMIP3, TMPRSS9, SPINK4, NRN1L, FAM174A, LFNG, DMKN, XKR6, OCLN, DND1, SCG3, SYTL2, SCARF1, LRGUK, VPREB3, ANKRD24, GPC1, MYH3, PRKCG, ZNF660, RIMS2,
TFDP3, GOLGA8IP, SHC2, PPP1R13B, TMC4, C11orf96, S100A10, GSTO2, RIMBP2, KCNK2, PCYT1B, CPE, BRSK2, ERC2, IL33R, SLC26A11, GALR3, COL6A6, SYN3, CES1, SAP25, TMEM92, XG, KCNMB4, LYPD4,
SOHLH1, B3GNT3, RAB40A, SULT1C4, PDCD1, ANKRD7, HKDC1, FJX1, SAMD13, PLSCR2, PMFBP1, MYO1G, WASF3, ST8SIA1, KLF2, C1orf54, RGS3, ZFR2, ODAD3, RSAD2, MEST, TEX14, CFI, MFAP3L, THPO
